Organism: Homo sapiens
Source: Enrichr library LINCS L1000 Chem Pert
Set type: genes differentially expressed after treatment with a drug or compound
Resource: https://clue.io/

Up-regulated or higher (41):
- KNG1 (kininogen 1)
- ENTREP3 (endosomal transmembrane epsin interactor 3)
- TBC1D1 (TBC1 domain family member 1)
- FAM234B (family with sequence similarity 234 member B)
- DICER1 (dicer 1, ribonuclease III)
- ITGBL1 (integrin subunit beta like 1)
- ITGB1BP1 (integrin subunit beta 1 binding protein 1)
- VAV3 (vav guanine nucleotide exchange factor 3)
- MELK (maternal embryonic leucine zipper kinase)
- CAPN1 (calpain 1)
- KRT31 (keratin 31)
- ATN1 (atrophin 1)
- C5 (complement C5)
- TEX10 (testis expressed 10)
- NPR1 (natriuretic peptide receptor 1)
- KAT7 (lysine acetyltransferase 7)
- GRIK1 (glutamate ionotropic receptor kainate type subunit 1)
- ARID4B (AT-rich interaction domain 4B)
- WASHC3 (WASH complex subunit 3)
- AQP9 (aquaporin 9)
- AASS (aminoadipate-semialdehyde synthase)
- IGF1R (insulin like growth factor 1 receptor)
- ACVR1B (activin A receptor type 1B)
- PTK2B (protein tyrosine kinase 2 beta)
- KHDRBS3 (KH RNA binding domain containing, signal transduction associated 3)
- NPRL3 (NPR3 like, GATOR1 complex subunit)
- EPS8 (EGFR pathway substrate 8, signaling adaptor)
- DNMT1 (DNA methyltransferase 1)
- BCR (BCR activator of RhoGEF and GTPase)
- CCDC144A (coiled-coil domain containing 144A)
- CAPRIN1 (cell cycle associated protein 1)
- PRY (PTPN13 like Y-linked)
- HSPH1 (heat shock protein family H (Hsp110) member 1)
- SFRP1 (secreted frizzled related protein 1)
- NPDC1 (neural proliferation, differentiation and control 1)
- DTL (denticleless E3 ubiquitin protein ligase adapter)
- DNAH3 (dynein axonemal heavy chain 3)
- RB1 (RB transcriptional corepressor 1)
- XK (X-linked Kx blood group antigen, Kell and VPS13A binding protein)
- LYRM1 (LYR motif containing 1)
- CTSE (cathepsin E)

Down-regulated or lower (24):
- ACO2 (aconitase 2)
- ACSF2 (acyl-CoA synthetase family member 2)
- ARHGAP35 (Rho GTPase activating protein 35)
- ARL4C (ARF like GTPase 4C)
- ASGR2 (asialoglycoprotein receptor 2)
- ATF7IP (activating transcription factor 7 interacting protein)
- ATP2B1 (ATPase plasma membrane Ca2+ transporting 1)
- ATP2B3 (ATPase plasma membrane Ca2+ transporting 3)
- BIRC3 (baculoviral IAP repeat containing 3)
- CCDC33 (coiled-coil domain containing 33)
- CCDC40 (coiled-coil domain 40 molecular ruler complex subunit)
- COX7B (cytochrome c oxidase subunit 7B)
- CYSLTR2 (cysteinyl leukotriene receptor 2)
- DCP1A (decapping mRNA 1A)
- DDX23 (DEAD-box helicase 23)
- ETFDH (electron transfer flavoprotein dehydrogenase)
- F11R (F11 receptor)
- GOLGA1 (golgin A1)
- IDUA (alpha-L-iduronidase)
- L1CAM (L1 cell adhesion molecule)
- PDIA6 (protein disulfide isomerase family A member 6)
- SPAG7 (sperm associated antigen 7)
- ZNF821 (zinc finger protein 821)
- ZNF862 (zinc finger protein 862)

Gene list: CPC019 HCC515 6H-BRD-A81282034-10.0
